Set: Dicoumarol
Species: Homo sapiens
Database: Enrichr library LINCS L1000 Chem Pert Consensus Sigs
Set type: genes differentially expressed after treatment with a drug or compound
Resource: https://maayanlab.cloud/sigcom-lincs/#/Download

Up-regulated or higher (243):
ABCC5, ACAT1, ACKR1, ACOT9, ACSL4, ADAM28, ADGRL4, ADIPOQ, ADK, AGR2, AKAP11, AKAP9, AKR1B10, AKR1C1, AKR1C2, AKR1C3, ALDH1A1, APOD, ARG1, ARPC1A, ATP6V1D, BCAT1, BMI1, C6, CA12,
CALCRL, CALML5, CASD1, CASP10, CCDC6, CCDC85B, CCN2, CD14, CD163, CD1E, CD200, CD34, CD36, CD44, CD48, CD55, CD59, CDK1, CHL1, CIAO3, CIT, CKAP2, CKAP4, CLEC2B, CLEC3B,
CLIC2, CNN3, CNPY2, COBLL1, CPVL, CST7, CTSH, CXCL11, CXCL9, CYP24A1, DCK, DCLK1, DHRS3, DKK1, DLD, DNAJB6, DNAJC9, DPYD, DUSP5, EAPP, EHBP1L1, ELP5, EMC3, EMX2, EPAS1,
EPHA4, ESR1, F2R, FABP4, FAP, FASTKD1, FBXW2, FCGR2B, FCN1, FGL2, FIS1, FLG, FOSB, FSD1, FZD6, GASK1B, GBE1, GGCX, GHITM, GIMAP4, GIMAP6, GLUD2, GNA15, GNG10, GNG11,
GNS, GOLT1B, GPER1, HACD3, HAT1, HDDC2, HES1, HLTF, HPCA, HPGD, ID1, IDE, IDI1, IFT57, IL13RA2, IL18, IRX5, ITGA6, ITGAE, ITGB1BP1, ITGB3, JUNB, KCTD12, KIF11, KLHL21,
KLK11, KYNU, LCN2, LGALS2, LPAR6, LST1, LTF, LUM, MAL, MED21, METTL5, MFNG, MMRN1, MOB4, MREG, MRPL35, MRPS12, MRPS16, MRPS2, MTMR6, MYB, MYO1B, NDUFAB1, NMU, NOS3,
NOX4, NQO1, NRP1, NUSAP1, NVL, NXN, OAT, ORC5, P4HA1, PAEP, PALMD, PCP4, PDE2A, PDP1, PEG10, PERP, PFKM, PLCB1, PLEKHB2, PLEKHF2, PLIN1, PLK2, POLE3, POLR1D, POLR2L,
POLR3K, PPL, PPP3CB, PRDX4, PREPL, PRKAR2B, PROM1, PSAP, PSCA, PSMD6, PTBP3, PTGER3, PTGS2, PTPN3, QPCT, RAB11FIP2, RAB5IF, RAD23B, RASGRP1, RELN, RER1, RERGL, RMND5A, RNF139, RRM2,
S100A12, S100A2, S100A8, S100A9, S100P, SCD, SELENOT, SEMA3F, SERPINB2, SERPINB3, SERPINB4, SLC16A6, SLC38A6, SLC39A6, SLC47A1, SNTB1, SORBS2, SPRY1, SSB, SST, ST3GAL5, STUB1, SUMO1, TBC1D8, TBC1D9,
TCIM, TFPI2, TGFBR2, THBS1, TM7SF2, TMEM14B, TOP2B, TPRKB, TXN, UBAC1, UBE2E3, UBL3, UCP2, UGCG, UQCRFS1, VAMP5, ZFAND1, ZIC1

Down-regulated or lower (247):
TCN1, WASHC4, CTBS, TRIM22, USP7, EIF5A, SCRG1, FA2H, DTX4, SCGB2A2, HOXC6, GALNS, GLG1, MATN2, MELK, IFI27, COMP, MT1M, GREM1, GRIA2, MT1X, MT1E, APOA1, DLK1, ATP10B,
CFDP1, IRF7, CYP26B1, GSPT2, MFAP4, RET, ZYX, ERBB2, MAGEA6, MAN1C1, LEFTY1, ADRB2, LTBP1, CYFIP2, ADGRE5, TPSAB1, TMEM47, TOX, KRT20, MAF, PFKP, MYBL1, NKX3-1, STAR, DCHS1,
TNIP1, RBM34, MYH11, NFAT5, OLFM4, NUP85, CXCL14, GATAD2A, MFAP2, IFI44L, TNFAIP6, FOXF1, IL33R, PADI2, JAM3, SERPING1, MSN, RUBCNL, ITGA5, CCDC86, ADO, RASSF2, VEGFA, PLAGL1, RNASET2,
VDAC1, SLC26A3, HMG20B, USH1C, PLSCR4, EFEMP2, ACAA2, EGFL6, IFITM1, PLAAT3, FGF13, GOLIM4, TNNT1, HERC5, HEPH, CDC20, NES, HEATR1, TIMP1, PFKFB3, TAOK3, GAS1, GATA2, GOLGA8H, IFIT3,
UGT2B17, SLC67A1, GATA6, MT1G, FOXN3, TMT1A, CEACAM6, OXTR, PRAME, TNC, VAV3, HOPX, MYBPC1, RGS5, MXI1, BANP, ARHGEF40, MS4A1, CEACAM5, VPS35, BRD2, TPM2, GSTT1, SEMA6A, CLCA1,
CCL4, OASL, GPC3, LGALS3BP, SORBS3, CAPN6, DGLUCY, RREB1, PLIN2, SELENOP, PSMD11, CCNF, LMCD1, DIRAS3, PMEPA1, FBLN5, CFD, ABHD4, C7, TFF1, MAGEA12, COL9A3, RPS6KA2, SEMA5A, ZNF586,
PEX11A, MTMR11, DST, ACKR3, TSPAN8, PEG3, MX1, IFIT1, KRT18, JARID2, NEBL, TUBB2B, TARBP1, FERMT2, MX2, SLC12A2, MT1H, ANK2, RPL39L, AOC1, KRT8, PHLDA1, MAGEA3, MAMLD1, TFF3,
MARCKSL1, TRIM36, SERPINA1, AQP3, MYLK, RNF128, SFTPA2, WLS, IL17RB, NDRG1, DPYSL3, PAK1, HMGCS2, MMP1, STK26, GOLM1, PTN, SLC2A5, ISG15, ENGASE, L1TD1, COL14A1, ARNT2, DMBT1, VAMP1,
S100A10, RBP1, UCHL1, DYNC1LI2, EIF1AY, JPT1, MAST2, CDH17, OAS1, TBX3, CCT5, CNOT4, PCNA, SLC2A1, SPP1, ZNF264, DENND5A, FNDC3B, EPHB2, SLC7A5, FXYD3, ITM2C, COL1A2, HILPDA, MT1F,
LRP4, ZBTB38, DAXX, RSAD2, GSTZ1, PDGFA, TPSB2, SPARC, SPINK4, MUC2, SOX9, GMDS, DNAJA3, DEFA5, GTPBP8, AUTS2, SP110, HSD17B11, IL11RA, FABP1, ADM, ZNF652
